Organism: Homo sapiens
Source: Enrichr library HDSigDB Human 2021
Set type: gene signatures collected for Huntington's disease research
Resource: https://www.hdinhd.org/

Genes (138):
- CCL18 (C-C motif chemokine ligand 18)
- OCIAD2 (OCIA domain containing 2)
- CBX7 (chromobox 7)
- DCTN3 (dynactin subunit 3)
- INA (internexin neuronal intermediate filament protein alpha)
- ADORA2B (adenosine A2b receptor)
- TMED4 (transmembrane p24 trafficking protein 4)
- SERPINA3 (serpin family A member 3)
- DOCK6 (dedicator of cytokinesis 6)
- MIR485 (microRNA 485)
- PTTG1 (PTTG1 regulator of sister chromatid separation, securin)
- TMEM74 (transmembrane protein 74)
- RBP1 (retinol binding protein 1)
- OBSCN (obscurin, cytoskeletal calmodulin and titin-interacting RhoGEF)
- ADSS1 (adenylosuccinate synthase 1)
- ALDH7A1 (aldehyde dehydrogenase 7 family member A1)
- RASGRP3 (RAS guanyl releasing protein 3)
- GDPD3 (glycerophosphodiester phosphodiesterase domain containing 3)
- HDHD3 (haloacid dehalogenase like hydrolase domain containing 3)
- FLNB (filamin B)
- MAS1 (MAS1 proto-oncogene, G protein-coupled receptor)
- NT5DC3 (5'-nucleotidase domain containing 3)
- TMEM267 (transmembrane protein 267)
- INVS (inversin)
- TPBG (trophoblast glycoprotein)
- TMEM254 (transmembrane protein 254)
- SPINK8 (serine peptidase inhibitor Kazal type 8 (putative))
- ALAD (aminolevulinate dehydratase)
- HMBS (hydroxymethylbilane synthase)
- PTTG2 (pituitary tumor-transforming 2)
- CYP2A7 (cytochrome P450 family 2 subfamily A member 7)
- ZNF91 (zinc finger protein 91)
- ST3GAL1 (ST3 beta-galactoside alpha-2,3-sialyltransferase 1)
- MLEC (malectin)
- PLA2G4E (phospholipase A2 group IVE)
- MIR668 (microRNA 668)
- CYP2A13 (cytochrome P450 family 2 subfamily A member 13)
- PPFIBP1 (PPFIB scaffold protein 1)
- SLC7A11 (solute carrier family 7 member 11)
- IQGAP2 (IQ motif containing GTPase activating protein 2)
- MNS1 (meiosis specific nuclear structural 1)
- TNS1 (tensin 1)
- KCNN2 (potassium calcium-activated channel subfamily N member 2)
- ZNF99 (zinc finger protein 99)
- HSPA8 (heat shock protein family A (Hsp70) member 8)
- ZNF729 (zinc finger protein 729)
- JPT2 (Jupiter microtubule associated homolog 2)
- HHIPL1 (HHIP like 1)
- DYNLT1 (dynein light chain Tctex-type 1)
- BOD1 (biorientation of chromosomes in cell division 1)
- MID1 (midline 1)
- NAT8B (N-acetyltransferase 8B (putative, gene/pseudogene))
- NKX2-8 (NK2 homeobox 8)
- DNAH6 (dynein axonemal heavy chain 6)
- CYB5R4 (cytochrome b5 reductase 4)
- DZIP1 (DAZ interacting zinc finger protein 1)
- TMEM44 (transmembrane protein 44)
- CYP2A6 (cytochrome P450 family 2 subfamily A member 6)
- NNT (nicotinamide nucleotide transhydrogenase)
- FGGY (FGGY carbohydrate kinase domain containing)
- CD72 (CD72 molecule)
- ABHD10 (abhydrolase domain containing 10, depalmitoylase)
- DPY19L1 (dpy-19 like C-mannosyltransferase 1)
- FAM163A (family with sequence similarity 163 member A)
- ZNF107 (zinc finger protein 107)
- ZNF493 (zinc finger protein 493)
- IDUA (alpha-L-iduronidase)
- ATF7IP (activating transcription factor 7 interacting protein)
- NETO2 (neuropilin and tolloid like 2)
- SLC37A4 (solute carrier family 37 member 4)
- CCDC80 (coiled-coil domain containing 80)
- CLMP (CXADR like cell adhesion molecule)
- CNTNAP5 (contactin associated protein family member 5)
- ZNF208 (zinc finger protein 208)
- SLC35F3 (solute carrier family 35 member F3)
- DUBR (DPPA2 upstream binding RNA)
- MIR665 (microRNA 665)
- CFAP54 (cilia and flagella associated protein 54)
- EPM2A (EPM2A glucan phosphatase, laforin)
- TMEM181 (transmembrane protein 181)
- SYCP3 (synaptonemal complex protein 3)
- NPL (N-acetylneuraminate pyruvate lyase)
- IL36R (interleukin 36 receptor)
- STK10 (serine/threonine kinase 10)
- CRYAB (crystallin alpha B)
- BOD1L2 (biorientation of chromosomes in cell division 1 like 2)
- ADAMTS3 (ADAM metallopeptidase with thrombospondin type 1 motif 3)
- CCDC141 (coiled-coil domain containing 141)
- CCL19 (C-C motif chemokine ligand 19)
- FHIT (fragile histidine triad diadenosine triphosphatase)
- PLXDC1 (plexin domain containing 1)
- FN1 (fibronectin 1)
- HMGCS2 (3-hydroxy-3-methylglutaryl-CoA synthase 2)
- UCP2 (uncoupling protein 2)
- TMEM203 (transmembrane protein 203)
- KLK6 (kallikrein related peptidase 6)
- LY6E (lymphocyte antigen 6 family member E)
- PCDHB5 (protocadherin beta 5)
- CA12 (carbonic anhydrase 12)
- RPP25L (ribonuclease P/MRP subunit p25 like)
- EPM2AIP1 (EPM2A interacting protein 1)
- MLH1 (mutL homolog 1)
- CCL3 (C-C motif chemokine ligand 3)
- MZT1 (mitotic spindle organizing protein 1)
- UGCG (UDP-glucose ceramide glucosyltransferase)
- ENTPD4 (ectonucleoside triphosphate diphosphohydrolase 4)
- ADHFE1 (alcohol dehydrogenase iron containing 1)
- ZNF600 (zinc finger protein 600)
- NAT8 (N-acetyltransferase 8 (putative))
- WDFY1 (WD repeat and FYVE domain containing 1)
- RPS3A (ribosomal protein S3A)
- CCL3L1 (C-C motif chemokine ligand 3 like 1)
- TLR1 (toll like receptor 1)
- PCDHB3 (protocadherin beta 3)
- CCL3L3 (C-C motif chemokine ligand 3 like 3)
- TRAPPC2L (trafficking protein particle complex subunit 2L)
- SIGMAR1 (sigma receptor chaperone 1)
- CCL27 (C-C motif chemokine ligand 27)
- CCL28 (C-C motif chemokine ligand 28)
- CFAP20DC (CFAP20 domain containing)
- STXBP4 (syntaxin binding protein 4)
- PCDHB4 (protocadherin beta 4)
- NUP35 (nucleoporin 35)
- CDHR1 (cadherin related family member 1)
- ACVRL1 (activin A receptor like type 1)
- CATSPERE (catsper channel auxiliary subunit epsilon)
- FANCG (FA complementation group G)
- SPP1 (secreted phosphoprotein 1)
- EMP2 (epithelial membrane protein 2)
- ADGRL4 (adhesion G protein-coupled receptor L4)
- CRYBG3 (crystallin beta-gamma domain containing 3)
- HSD17B7 (hydroxysteroid 17-beta dehydrogenase 7)
- SRGN (serglycin)
- HJURP (Holliday junction recognition protein)
- INTS7 (integrator complex subunit 7)
- IMPG1 (interphotoreceptor matrix proteoglycan 1)
- PTTG3P (pituitary tumor-transforming 3, pseudogene)
- LPAR6 (lysophosphatidic acid receptor 6)

Gene set: Expression In Striatum Of 90 D HdhQ111 HD Mice With mGluR5 Null Background GSE50379
Study: GSE50379
